Gene list: PBX2
Species: Homo sapiens
Database: Harmonizome dataset CM4AI KOLF21J CRISPRi Gene Perturbation Atlas
Description: pre-B-cell leukemia homeobox 2. This gene encodes a ubiquitously expressed member of the TALE/PBX homeobox family. It was identified by its similarity to a homeobox gene which is involved in t(1;19) translocation in acute pre-B-cell leukemias. This protein is a transcriptional activator which binds to the TLX1 promoter. The gene is located within the major histocompatibility complex (MHC) on chromosome 6. [provided by RefSeq, Jul 2008] (NCBI Entrez Gene Database, 5089)
Set type: gene perturbation
Association: gene-gene perturbation associations by differential expression of gene A following perturbation of gene B
Measurement: gene expression by RNA-seq

Increased expression (247):
NTRK1, PRELP, NDST4, TM4SF5, TMEM151A, GPR151, HES4, HORMAD1, NCF1, GJB3, GJB1, HCRTR1, OR52H1, GPR75, MAL2, LURAP1L, LAX1, PARP3, SLC6A4, SLC6A2, SLC6A3, USP26, GPR55, AADACL4, KCNJ1,
SLC15A4, SYCE3, DLL4, GMNC, MISP, RNF133, ACY3, PRDM1, SLC22A6, XAGE3, STAP1, PSCA, CUBN, OPRL1, SSTR3, SLC23A3, HCRTR2, CA6, SLC5A11, SPRR1B, OTUD6A, B3GALT2, GNAT3, PCDHGA12, P2RY8,
MAP3K4-AS1, GUCY1A1, PTH1R, OTOF, GBP5, ROPN1L, CD300LF, CCER2, PNLIPRP3, PAPOLB, ASB9, CFAP141, VXN, REELD1, C8orf90, MDFIC2, H4C12, CIBAR2, GLYATL1B, H2BW2, TENT5D, PPDPFL, GSTT4, TSPAN1, ZNF705A,
HNF1B, PDE1B, NHLRC1, IL5, TMEM236, CLIP4, VSX2, EDAR, NKX2-6, OR2A7, OR2A25, DEFB104B, RUNX3, LTK, OOSP1, OPN5, VCX3A, CNTFR, PIWIL3, MYOC, SEMA3G, FAP, SLC9A2, P2RY4, TPRX1,
CHRM4, PCDHGB4, ESPNL, DYDC1, GPR12, DQX1, PLA2G2C, POU1F1, KLF1, KLF2, CXorf58, OR9Q1, BTG4, SFTA2, C22orf31, GH1, VTCN1, TDRD10, FZD1, SLFN12L, TG, RNASE10, SLC6A17, SERPINB8, OCM,
ART1, HTR1B, PDCD1LG2, B4GALNT1, CTSF, MSMP, PGR, QRFP, GPR150, KCNV1, RIN1, SULT2A1, ORM1, BAHCC1, RUMY3, BCO1, IL1B, HOPX, RELN, GCGR, LRRC24, SHISA3, NLRP14, MAFA, CACNG3,
ICAM2, PSMA8, ZPLD1, SLCO1C1, IRX4, ST18, NFE2, SERPINC1, EBI3, NAT16, TMPRSS12, TNMD, CD8A, BTBD16, KCNH1, PRSS22, IL33, FAM81B, FOXP3, PCDH9, SLC49A3, TMPRSS5, SOX21, HNRNPD, PTCD3,
GAB2, ADAM11, PCDHGC3, TIMM8A, CD47, ANKRA2, COX20, DCX, MMP26, PLIN3, JAZF1, CCNB1IP1, PRRT2, SLC25A38, EP300, SCN9A, CTR9, TRAM2, GATD3, TMEM220, UBE2M, RAG1, CRIP1, COL15A1, NBPF12,
MPG, WBP2NL, RIMS1, MRPL55, SOST, WAS, PCDHGB7, PROB1, C1orf146, PDE6D, SULT2B1, NFKBIZ, ZC3H6, PAPPA, DLG5, ARHGAP39, BTD, PRKAG1, CRMP1, RAB10, SFMBT1, CXCL5, ILF2, SLC25A4, GRK4,
LRRCC1, VPS37D, HBP1, SVIL, ATCAY, ZSWIM9, RGS10, ZMYND8, SPOP, IPO9, ALDH1L2, PHB2, FBXO7, MRPS28, KLKB1, MRPL52, SNRNP48, F2RL1, DTL, CALCB, MRPL42, C1QBP

Decreased expression (135):
SFRP5, HIGD1B, ACSL5, FAN1, BATF2, ADGRE5, B3GNT5, PRXL2B, FRG2C, FBXO32, APOH, ARHGEF25, TACSTD2, SEMG1, CMTM2, EPO, FGF7, SYT15, SLX1A, SLC24A5, JAML, IRX1, FXYD2, PCDHGA11, CRYGB,
IL31RA, TNFSF13B, ACSBG2, SIX3, CFAP126, CORT, FLACC1, TERB1, TXLNB, SERPINA10, PLEKHG7, GABRA4, PPP1R14C, CYP1A1, IZUMO1, CD53, OR2A1, KCNRG, CATSPERQ, SERPINA5, TMEM82, RPS6KA4, GNG3, PBX2, PRPF8,
PRRX2, DGKK, TIA1, ZNF17, ABHD5, CRELD1, PTCH2, TMEM130, ARID4A, NEDD9, CFAP77, C17orf58, ATG2B, PHF19, PLBD1, RFXAP, TMEM171, ANO5, GPR161, ZNF717, OLFM2, APP, RSF1, ZNF813, CCDC81,
RYR1, COMMD4, GPSM3, WDR75, GPX1, DPYSL4, PROSER2, GPS1, ABHD4, LYPD3, DNMT1, MAP3K20, ZNF200, SPART, DEPDC1B, ITPR1, LAMC3, REEP3, WDR13, RCHY1, ARHGEF12, PPP1R12A, LRCH3, CFAP298, DOCK1,
ZKSCAN4, UNC5D, CLK2, RORB, DNPH1, PLEC, SDF4, SPACA9, ASPG, GP1BA, RRP12, CBLC, FBXW12, ABCG1, INTS6, ACD, MYO1D, OGFR, DMAC1, HYAL3, PLXDC2, LPCAT4, ANXA5, LOC102723564, SRPRA,
NPFFR2, MKRN2, DOLK, SYBU, OSBPL10, CYP1B1, RBBP8, SPPL3, FASTKD5, EIF3H
